Organism: Homo sapiens
Source: Harmonizome dataset Tahoe Therapeutics Tahoe 100M Perturbation Atlas
Set type: drug perturbation
Association: gene-drug perturbation associations by differential expression of gene following drug perturbation
Measurement: gene expression by RNA-seq

Increased expression (100):
ITGA2 HSP90AA1 AKAP12 DCBLD2 EXT1 PITPNC1 HSP90AB1 PDLIM5 HSPA5 GBE1 TXNIP ATP2B1 DOCK5 APBB2 RPS12 WWTR1 HIVEP2 INTS6 SON NPAS2 NR3C1 FNDC3A STC1 JMJD1C FHL2
PLIN2 ANGPTL4 SVIL CLIP2 VMP1 AREG FLNB RPS2 EGFR IMMP2L KPNA4 ITPRID2 TFPI CPEB2 OXR1 PHC2 GOLGA4 ANP32B ZC3H12C ERBIN ZEB2 CSNK1A1 NFE2L1 HSPA1A RAB10
RBPMS CD55 RND3 HDAC9 NKD1 TPT1 GOLM2 PTPRF LHFPL2 NRIP1 PHF3 MT2A ARHGAP5 ATXN1 KTN1 DDX24 GFPT1 CTBP2 PRKCE CAMK1D SHB VPS53 PDE10A MAML3 BNIP3
CRIM1 XRRA1 UTRN NALF1 DSTN LIMCH1 NEBL PDE4D BPTF DPY19L1 LOXL2 BNIP3L RPL21 SOX9 DYNC1I2 PTPRM AKAP9 LYST MSN FTL AFDN PLOD2 MACF1 ANKRD17 IGF2BP3

Decreased expression (100):
FN1, PTGS2, CYP1B1, PTMA, NAMPT, FTH1, TMSB4X, NRG1, HLA-B, CXCL8, GAPDH, S100A6, RBPJ, TMSB10, IFI27, SFTPA2, TRIO, CANX, RAD21, SOD2, HSP90B1, LMNA, ERO1A, NUCKS1, PGK1,
P4HA1, MKI67, GLIS3, SPAG9, CENPF, KLHL5, HIF1A, SCD, COPA, CADM1, PKM, LOC112694756, RAB1A, TBL1XR1, AEBP2, ITGA1, LCORL, CALU, KDM5B, MYH9, SYT1, H1-0, EGR1, NFKBIZ, POLR2A,
MARCHF6, TMEM156, RICTOR, RPL35A, ABCA1, LOC102724023, STAT1, LGALS1, TAS2R14, NAP1L1, WDR45B, ETNK1, ZFAND3, KDM3A, GNAS, IER3, SQSTM1, WAC, RUNX2, VIM, KCNQ5, ARF1, HNRNPA2B1, ARL6IP1, RPL34,
ETV6, BHLHE40, SDCBP, EPS8, HMGB3, P4HA2, TPR, HPCAL1, HNRNPH1, MAP1B, PABPC1, TAGLN2, SSBP2, SEC31A, RPS20, CDC73, SEC23A, CLINT1, ETV1, TENM4, STC2, SEPTIN7, SSH1, RNF145, DENND5B

Gene list: Azithromycin (hydrate)_SW 900
Azithromycin (hydrate) perturbation in SW 900 cell line (Tahoe Therapeutics)
